CPC012 PC3 24H-BRD-K72615639-10.0
Homo sapiens, Enrichr library LINCS L1000 Chem Pert

Set type: genes differentially expressed after treatment with a drug or compound
Resource: https://clue.io/

Up-regulated or higher (139):
- AASS (aminoadipate-semialdehyde synthase)
- ABCA4 (ATP binding cassette subfamily A member 4)
- ABCC6 (ATP binding cassette subfamily C member 6)
- ABHD2 (abhydrolase domain containing 2, acylglycerol lipase)
- ABI2 (abl interactor 2)
- ABI3BP (ABI family member 3 binding protein)
- ACAA2 (acetyl-CoA acyltransferase 2)
- ACSF2 (acyl-CoA synthetase family member 2)
- ACTG1 (actin gamma 1)
- ADCY2 (adenylate cyclase 2)
- ADH5 (alcohol dehydrogenase 5 (class III), chi polypeptide)
- AK2 (adenylate kinase 2)
- AKT1 (AKT serine/threonine kinase 1)
- ALDH1L1 (aldehyde dehydrogenase 1 family member L1)
- AMDHD2 (amidohydrolase domain containing 2)
- ANKMY1 (ankyrin repeat and MYND domain containing 1)
- AP3S2 (adaptor related protein complex 3 subunit sigma 2)
- APAF1 (apoptotic peptidase activating factor 1)
- APEH (acylaminoacyl-peptide hydrolase)
- APOE (apolipoprotein E)
- ARHGAP19 (Rho GTPase activating protein 19)
- ARHGAP22 (Rho GTPase activating protein 22)
- ARHGEF15 (Rho guanine nucleotide exchange factor 15)
- ARL4D (ARF like GTPase 4D)
- ASCL1 (achaete-scute family bHLH transcription factor 1)
- ASIC2 (acid sensing ion channel subunit 2)
- ASMTL (acetylserotonin O-methyltransferase like)
- ATP11A (ATPase phospholipid transporting 11A)
- ATP1A1 (ATPase Na+/K+ transporting subunit alpha 1)
- ATP5F1D (ATP synthase F1 subunit delta)
- ATXN10 (ataxin 10)
- BAP1 (BRCA1 associated deubiquitinase 1)
- BBX (BBX high mobility group box domain containing)
- BID (BH3 interacting domain death agonist)
- BIRC2 (baculoviral IAP repeat containing 2)
- BTD (biotinidase)
- C11orf71 (chromosome 11 open reading frame 71)
- CACNG4 (calcium voltage-gated channel auxiliary subunit gamma 4)
- CACNG5 (calcium voltage-gated channel auxiliary subunit gamma 5)
- CALU (calumenin)
- CAPN10 (calpain 10)
- CASQ1 (calsequestrin 1)
- CCDC144A (coiled-coil domain containing 144A)
- CCL25 (C-C motif chemokine ligand 25)
- CD93 (CD93 molecule)
- CDC14A (cell division cycle 14A)
- CDC25B (cell division cycle 25B)
- CDC5L (cell division cycle 5 like)
- CDHR1 (cadherin related family member 1)
- CDKN2D (cyclin dependent kinase inhibitor 2D)
- CEP72 (centrosomal protein 72)
- CEP76 (centrosomal protein 76)
- CILP (cartilage intermediate layer protein)
- CLN5 (CLN5 lysosomal BMP synthase)
- CMAS (cytidine monophosphate N-acetylneuraminic acid synthetase)
- COBL (cordon-bleu WH2 repeat protein)
- COL1A1 (collagen type I alpha 1 chain)
- CPA2 (carboxypeptidase A2)
- CPD (carboxypeptidase D)
- CTRB2 (chymotrypsinogen B2)
- CYP2R1 (cytochrome P450 family 2 subfamily R member 1)
- CYP4F11 (cytochrome P450 family 4 subfamily F member 11)
- DCAF11 (DDB1 and CUL4 associated factor 11)
- DHRS2 (dehydrogenase/reductase 2)
- DKK3 (dickkopf Wnt signaling pathway inhibitor 3)
- DYNC1LI2 (dynein cytoplasmic 1 light intermediate chain 2)
- EIF1AX (eukaryotic translation initiation factor 1A X-linked)
- ERLIN1 (ER lipid raft associated 1)
- FAIM (Fas apoptotic inhibitory molecule)
- FBXL12 (F-box and leucine rich repeat protein 12)
- FBXW10B (F-box and WD repeat domain containing 10B)
- FLJ42627 (uncharacterized LOC645644)
- GBE1 (1,4-alpha-glucan branching enzyme 1)
- GHR (growth hormone receptor)
- GOLGA1 (golgin A1)
- GPR107 (G protein-coupled receptor 107)
- GRK6 (G protein-coupled receptor kinase 6)
- GRM5 (glutamate metabotropic receptor 5)
- GRN (granulin precursor)
- GTF2H3 (general transcription factor IIH subunit 3)
- HSD17B11 (hydroxysteroid 17-beta dehydrogenase 11)
- HTR5A (5-hydroxytryptamine receptor 5A)
- IFT122 (intraflagellar transport 122)
- IGKC (immunoglobulin kappa constant)
- INTS3 (integrator complex subunit 3)
- ISYNA1 (inositol-3-phosphate synthase 1)
- ITCH (itchy E3 ubiquitin protein ligase)
- ITPR1 (inositol 1,4,5-trisphosphate receptor type 1)
- ITSN1 (intersectin 1)
- IVNS1ABP (influenza virus NS1A binding protein)
- JPT2 (Jupiter microtubule associated homolog 2)
- KCNJ12 (potassium inwardly rectifying channel subfamily J member 12)
- KCNN1 (potassium calcium-activated channel subfamily N member 1)
- KIF15 (kinesin family member 15)
- KIF5C (kinesin family member 5C)
- KLRC3 (killer cell lectin like receptor C3)
- LONP2 (lon peptidase 2, peroxisomal)
- LOXL2 (lysyl oxidase like 2)
- MPIG6B (megakaryocyte and platelet inhibitory receptor G6b)
- MSX1 (msh homeobox 1)
- NFATC3 (nuclear factor of activated T cells 3)
- NKAPD1 (NKAP domain containing 1)
- NOSIP (nitric oxide synthase interacting protein)
- NOX4 (NADPH oxidase 4)
- NOX5 (NADPH oxidase 5)
- NR3C1 (nuclear receptor subfamily 3 group C member 1)
- OXA1L (OXA1L mitochondrial inner membrane insertase)
- P2RY2 (purinergic receptor P2Y2)
- PAX4 (paired box 4)
- PLCE1 (phospholipase C epsilon 1)
- PLS1 (plastin 1)
- PPIL2 (peptidylprolyl isomerase like 2)
- PRCP (prolylcarboxypeptidase)
- PROM1 (prominin 1)
- PSMB8 (proteasome 20S subunit beta 8)
- PSMD9 (proteasome 26S subunit, non-ATPase 9)
- PTN (pleiotrophin)
- RAD51C (RAD51 paralog C)
- RAP1GAP (RAP1 GTPase activating protein)
- RBM15B (RNA binding motif protein 15B)
- RFC5 (replication factor C subunit 5)
- SFN (stratifin)
- SNCA (synuclein alpha)
- SORBS3 (sorbin and SH3 domain containing 3)
- SPAG7 (sperm associated antigen 7)
- TALDO1 (transaldolase 1)
- TANC2 (tetratricopeptide repeat, ankyrin repeat and coiled-coil containing 2)
- TCP11L1 (t-complex 11 like 1)
- TMEM156 (transmembrane protein 156)
- TMEM97 (transmembrane protein 97)
- TRAPPC3 (trafficking protein particle complex subunit 3)
- UBQLN2 (ubiquilin 2)
- UGDH (UDP-glucose 6-dehydrogenase)
- ULBP1 (UL16 binding protein 1)
- UNC93B1 (unc-93B1 regulator of TLR signaling)
- VAV3 (vav guanine nucleotide exchange factor 3)
- VWA7 (von Willebrand factor A domain containing 7)
- WASHC3 (WASH complex subunit 3)
- WWC2 (WW and C2 domain containing 2)

Down-regulated or lower (61):
ZNF787, AURKA, LSR, ZNF862, EML3, SMC4, NCK2, ADAM22, AKAP9, ADGRB3, LYRM1, FLNB, DEGS1, DAXX, CDC14A, BTN3A1, GPATCH3, NPRL3, INPP1, PAICS, NIPSNAP1, DPP6, CENPA, OXCT1, POLG2,
CANT1, BBS4, ZNHIT3, UBE3C, H2AZ1, GPR25, KCNK15, ASB1, BHLHE40, ADCK2, TFDP1, HIF1AN, LPGAT1, NRAS, KEAP1, GFI1B, FAM120A, RPN1, AKR1C1, HROB, ATG4B, TMEM242, GGNBP2, API5, TIMM17B,
FHL1, FERMT2, RGS10, CD86, CD84, BAD, SCP2, STAT5B, BTF3, AKR7A3, CRISP3
